CALR (DataSet_04_053)
Homo sapiens, KnockTF

Method: differential expression after knockdown or knockout of a transcription factor or cofactor; direction is not given

Most changed genes, in the source's order (500):
TNFRSF11B, CFAP100, RMST, UGT1A6, IYD, CPM, AQP3, CDH10, ULBP1, ATP2A3, SPOCD1, BCL2A1, GAST, VNN1, CYP7A1, HYDIN, PRR18, GYPA, GAB3, DNAI3, SPTA1, CTNNA2, ARHGAP28, TRPM8, PTPRE,
TRIM17, DLGAP3, NPTX1, FUT9, MMRN2, UGT1A1, FMOD, CD101, HBG2, HABP2, TRIM54, ABCA12, C1QL3, ITGAM, IMMP1L, RAB3C, C1orf21, LOC388242, USH1C, RPH3A, CACHD1, DCST2, NSD1, PKHD1L1, SNORA40,
LRRC17, RAB27B, CDH9, CASQ1, DNAH10, PPEF1, IL12RB1, SLC4A9, PTPRD, GABRG1, MGAT3, MCF2, EMILIN3, HMGCS2, AGR2, MAPK15, WNT8B, SLC1A3, PTGS1, FAM194C, CAPS2, ALDH1A3, RIBC2, AGTR1, NOL4,
ZNF521, MMP23A, LOC100128164, VIM, MYH7, PRDM8, LINC01600, SHC4, CALHM1, TNFRSF6B, PCDHGA9, CCDC73, EGR2, F13B, UGT2B11, CYP26A1, PHACTR1, CD160, SLC25A48, IL21R, PLG, TSPAN32, EGF, CIMIP5, DPYSL5,
XIRP2, CX3CR1, CCDC110, PGLYRP2, MYB, MYO18B, TSPAN11, WDR86, ROBO3, MUC1, PDZD4, PAX2, LAMB4, ADAM23, NMNAT2, ROBO2, RPL21P28, ZAN, CARD11, SATB1, HRG, CPXM1, TEKT2, SUN3, ZNF418,
LOC441666, MIR130B, IL15RA, RASGRP2, GNAO1, SIPA1L2, SHOX2, GREM2, RASA3, BTLA, SELL, LCN8, ARHGEF33, HS6ST2, AMHR2, ARL14, FERMT3, TMEM40, NKG7, MUC5B, MYLK3, OR6B1, POU2F2, TG, KCTD19,
HDX, SLC8A2, COL21A1, SLC22A7, MAF, NPW, B3GNT5, NEK5, CDKL1, SLC12A3, TBX15, LBP, NRXN3, GPD2, IRF6, ARHGAP22, FHAD1, DAAM2, ADAMTS1, TM4SF18, HPGD, KNDC1, WFIKKN2, PHOSPHO1, CD163,
SLC25A47, CDT1, CHI3L1, GNAT2, SAMD12, FAIM2, EOMES, TNFRSF9, SPEF1, SPIN2A, FAM131C, PAGE2B, PNMA2, PLEKHG1, FLRT3, NR4A3, PODN, CTSO, SOX2, MDFI, SAP25, IL17B, KIF12, CALCRL, COL9A1,
PLCD4, POLN, TMEM132B, MAGEA8, ADORA1, KCNAB1, C11orf86, FUT7, JAG2, AQP12B, RBM20, COL6A4P1, CLEC2L, DPEP1, UGT2B4, PHEX, UGT2B15, CNTD1, HSPB6, COMP, SHD, IGDCC3, CIDEC, CLDND2, E2F2,
ODAD1, GLI1, STRA6, RLBP1, TFF2, FSTL5, CHST11, SNX22, CHRDL2, SLC26A3, SSPOP, PYGM, HOXC6, ECSCR, TSSK6, PIF1, POLR2J2, CALB1, KLHL29, CBFA2T3, IHH, ZNF474, TMEM212, DNM3, SLC67A1-AS,
NAP1L2, KLC3, TROAP, MLPH, TLX1, CHAC1, PPP1R1B, COL3A1, SLC17A8, KRT17, HLX, ADAM8, GALR2, IZUMO1, HSPB7, ANKRD44, TK1, CALR, GDA, TRIM9, LHB, CD81, TRIM6, HCRTR1, PTPRB,
FLNC, TMOD2, SEC14L4, REG4, ENTREP1, CARD14, FLG, RBMS3, FAM86B2, NCAM1, GRHL3, TAL1, MUC7, DSG4, ABCA13, CHRM4, S1PR5, OR2L2, FANK1, HLA-DOA, TMEM200C, CPEB1, OR2A5, LIMS3, DGCR5,
LOC730668, PLA2G2A, HOXD1, CCDC34, SLC13A3, ROBO4, PGC, PDE2A, LOC613038, SLC15A3, HBA1, SEPTIN5, VNN2, CDHR1, EREG, TTYH1, OPRL1, AQP6, CLEC18A, FBXO39, CIMIP2B, TPPP2, C1orf216, TGFB2, MYRF-AS1,
PLA1A, SAMSN1, CPA5, CDKN2B, ADAMTS17, SNED1, BCL2L14, CSTA, SERPINI1, ANGPTL2, UHRF1, WFIKKN1, BAAT, ADAMTS16, SH2D6, RHOH, ADRA2C, EYS, ARHGDIG, KIF20A, FAM180B, FXYD1, ANOS1, DNAH5, GP6,
BMP2, KCNH3, PRICKLE2, GFI1B, MACC1, KCNH8, ITGBL1, LOC153910, LIPH, AKAP12, CDC25B, ORC1, FOXM1, CELSR1, KANK4, GTF2IRD2, TPTE2, GLT1D1, C8orf48, HEPHL1, MSMP, SLC43A3, GOLM1, MYBL2, GDPD5,
ALDH8A1, TNNI3K, TBX4, TFAP4, KANK3, KIF18B, ASPSCR1, HAL, CHRNA4, FCRLA, PPM1J, C21orf58, TBC1D30, MCM5, BAHCC1, ADAMTSL2, CGN, TUBA4B, KLKB1, SLC1A7, WIPF1, TMEM156, TMEM200A, EXTL1, WFDC3,
MEP1A, CHAF1A, BACE2, MCM2, DLL4, CENPM, ACP5, ADPRH, CD274, RNASEL, LPAL2, NEK2, AURKA, SUV39H1, SLCO4C1, RBM47, NOTUM, NT5E, RAB3B, NFE2, PAQR9, UCA1, MKI67, THSD7A, SOX8,
CELF2, SPI1, SYT1, CDH17, MOXD1, BIRC7, PPP1R16B, TNFSF13B, ATP8B4, SFRP1, SLC1A1, LAMA4, SULT4A1, HSPA12B, IRF4, CYP2C9, GPR87, AMIGO2, NR1I3, GABPB2, KCNE4, SLC16A12, PGM5, BRSK1, CXXC4,
CCDC8, CYP7B1, VWA3A, ZDHHC22, TRIM72, PLD5, TNFSF15, CSF1R, GRID1, PCDH9, ANKRD34B, PRR22, PCDHAC1, ZFP91-CNTF, PCDH20, ITIH1, SPAG5, FBXO43, OIP5, PLK4, NEIL3, LOC100134368, SNORA22, CYP3A43, E2F1,
PLK1, RDH12, ZNF367, CLEC4F, FAM53A, PAGE4, GTSE1, KISS1R, HMGCS1, IQGAP3, MYCBPAP, SMTNL2, CENPA, ADD2, THSD4, ELFN1, SLC17A4, GINS3, MDFIC, FAM186B, HEPACAM, LIMS2, TNFRSF17, LRRIQ1, CALHM2
